Organism: Homo sapiens
Source: Enrichr library LINCS L1000 Chem Pert
Set type: genes differentially expressed after treatment with a drug or compound
Resource: https://clue.io/

Up-regulated or higher (81):
- AAMDC (adipogenesis associated Mth938 domain containing)
- ABCA1 (ATP binding cassette subfamily A member 1)
- ADCY2 (adenylate cyclase 2)
- ADH5 (alcohol dehydrogenase 5 (class III), chi polypeptide)
- AGK (acylglycerol kinase)
- ALPK1 (alpha kinase 1)
- AMHR2 (anti-Mullerian hormone receptor type 2)
- ANKRD12 (ankyrin repeat domain 12)
- APOE (apolipoprotein E)
- ARID4B (AT-rich interaction domain 4B)
- ARID5B (AT-rich interaction domain 5B)
- ARL4A (ARF like GTPase 4A)
- ATF1 (activating transcription factor 1)
- ATG9A (autophagy related 9A)
- ATP2B2 (ATPase plasma membrane Ca2+ transporting 2)
- ATP2C1 (ATPase secretory pathway Ca2+ transporting 1)
- ATXN10 (ataxin 10)
- AURKA (aurora kinase A)
- BIN3 (bridging integrator 3)
- BMP15 (bone morphogenetic protein 15)
- BNC2 (basonuclin zinc finger protein 2)
- BTF3P11 (basic transcription factor 3 pseudogene 11)
- CARMIL1 (capping protein regulator and myosin 1 linker 1)
- CBLL1 (Cbl proto-oncogene like 1)
- CCDC106 (coiled-coil domain containing 106)
- CCHCR1 (coiled-coil alpha-helical rod protein 1)
- CDHR1 (cadherin related family member 1)
- CDK10 (cyclin dependent kinase 10)
- CEP164 (centrosomal protein 164)
- CEP57 (centrosomal protein 57)
- CEP76 (centrosomal protein 76)
- CLDN7 (claudin 7)
- CMAS (cytidine monophosphate N-acetylneuraminic acid synthetase)
- CREB3L1 (cAMP responsive element binding protein 3 like 1)
- CRTC1 (CREB regulated transcription coactivator 1)
- DAP (death associated protein)
- DCAF11 (DDB1 and CUL4 associated factor 11)
- DDB2 (damage specific DNA binding protein 2)
- DEFB1 (defensin beta 1)
- DHRS7 (dehydrogenase/reductase 7)
- DLEC1 (DLEC1 cilia and flagella associated protein)
- DR1 (down-regulator of transcription 1)
- DTL (denticleless E3 ubiquitin protein ligase adapter)
- ECEL1 (endothelin converting enzyme like 1)
- FAIM (Fas apoptotic inhibitory molecule)
- FBXO24 (F-box protein 24)
- FZD3 (frizzled class receptor 3)
- GOLGA2 (golgin A2)
- GRK6 (G protein-coupled receptor kinase 6)
- GYS1 (glycogen synthase 1)
- HERC6 (HECT and RLD domain containing E3 ubiquitin protein ligase family member 6)
- HNRNPH3 (heterogeneous nuclear ribonucleoprotein H3)
- IDH2 (isocitrate dehydrogenase (NADP(+)) 2)
- INHBE (inhibin subunit beta E)
- ITM2B (integral membrane protein 2B)
- KIF18B (kinesin family member 18B)
- MAP2K2 (mitogen-activated protein kinase kinase 2)
- MBNL2 (muscleblind like splicing regulator 2)
- MEIS3P1 (Meis homeobox 3 pseudogene 1)
- MLLT11 (MLLT11 transcription factor 7 cofactor)
- MT1G (metallothionein 1G)
- MTMR7 (myotubularin related protein 7)
- NBR1 (NBR1 autophagy cargo receptor)
- NCR3 (natural cytotoxicity triggering receptor 3)
- NOSIP (nitric oxide synthase interacting protein)
- NPM1 (nucleophosmin 1)
- NR3C1 (nuclear receptor subfamily 3 group C member 1)
- PCCB (propionyl-CoA carboxylase subunit beta)
- PKP3 (plakophilin 3)
- PNMA2 (PNMA family member 2)
- SLC27A3 (solute carrier family 27 member 3)
- SMARCA4 (SWI/SNF related BAF chromatin remodeling complex subunit ATPase 4)
- SYK (spleen associated tyrosine kinase)
- TMEM106C (transmembrane protein 106C)
- TNFRSF25 (TNF receptor superfamily member 25)
- TRIM38 (tripartite motif containing 38)
- UBE2C (ubiquitin conjugating enzyme E2 C)
- UBOX5 (U-box domain containing 5)
- UBQLN2 (ubiquilin 2)
- ZNF821 (zinc finger protein 821)
- ZNF83 (zinc finger protein 83)

Down-regulated or lower (72):
ANK1, MYL9, ADAM28, NNT, GRIN1, H2AC6, ASB1, B4GALT7, IFNA2, STAT5B, APAF1, ERBB3, ZNHIT2, PLEKHH3, CLDN11, ZNHIT6, ZNF79, GPATCH3, ARHGAP35, RAB11FIP2, ATXN7L1, CD6, ZNF787, ZNF783, CYP2D6,
FGFR2, BAD, ARMC8, DENR, NALF2, ZC2HC1C, ADGRE3, KHDC4, GPX7, DBN1, IDUA, ELMO1, FOLH1, TFDP1, PSME2, REEP4, EED, LYRM1, GMIP, LDB3, CPPED1, ANO10, APC2, GTF2A1, G6PC2,
GPR65, CD47, ACTR5, GNAS, FUBP1, CDC42EP3, GUCA2B, C2CD2, ASPH, OXCT1, CHRNG, DEGS1, H2AC8, CHIC2, CDKL5, DAXX, CLDN9, GFI1B, ZNHIT3, HROB, ALOX12, CASP10

Gene set: CPC006 MDST8 6H-4-demethoxydaunorubicin hydrochloride (65)-0.08
